Gene set: CRCGN014_HEPG2_24H:G19
Species: Homo sapiens
Database: Harmonizome dataset Carcinogenome Chemical Perturbation Carcinogenicity Signatures
Description: methylethylketoxime 39.6 um perturbation at 24 h in HEPG2 (Carcinogenome)
Set type: small molecule perturbation
Association: gene-small molecule perturbation associations by differential expression of gene following small molecule perturbation
Measurement: gene expression by L1000 assay

Increased expression (40):
- LCN2 (lipocalin 2)
- ATP11B (ATPase phospholipid transporting 11B (putative))
- PHKG2 (phosphorylase kinase catalytic subunit gamma 2)
- CHMP6 (charged multivesicular body protein 6)
- ABCC5 (ATP binding cassette subfamily C member 5)
- CARMIL1 (capping protein regulator and myosin 1 linker 1)
- GSTZ1 (glutathione S-transferase zeta 1)
- HLA-DRA (major histocompatibility complex, class II, DR alpha)
- NOTCH1 (notch receptor 1)
- UBQLN2 (ubiquilin 2)
- SLC27A3 (solute carrier family 27 member 3)
- KCNK1 (potassium two pore domain channel subfamily K member 1)
- ADGRE5 (adhesion G protein-coupled receptor E5)
- CDPF1 (cysteine rich DPF motif domain containing 1)
- GPATCH8 (G-patch domain containing 8)
- VAV3 (vav guanine nucleotide exchange factor 3)
- EPN2 (epsin 2)
- DYRK3 (dual specificity tyrosine phosphorylation regulated kinase 3)
- DYNLT3 (dynein light chain Tctex-type 3)
- DCUN1D4 (defective in cullin neddylation 1 domain containing 4)
- MELK (maternal embryonic leucine zipper kinase)
- IKBKE (inhibitor of nuclear factor kappa B kinase subunit epsilon)
- TRIM13 (tripartite motif containing 13)
- CCNF (cyclin F)
- MAST2 (microtubule associated serine/threonine kinase 2)
- SLC75A1 (solute carrier family 75 member 1)
- STIMATE (STIM activating enhancer)
- ZNF589 (zinc finger protein 589)
- KLHL9 (kelch like family member 9)
- CRTAP (cartilage associated protein)
- CYCS (cytochrome c, somatic)
- CAPN1 (calpain 1)
- SNX7 (sorting nexin 7)
- ECD (ecdysoneless cell cycle regulator)
- PLGRKT (plasminogen receptor with a C-terminal lysine)
- MAPKAPK5 (MAPK activated protein kinase 5)
- SLC30A9 (solute carrier family 30 member 9)
- RPS6KA1 (ribosomal protein S6 kinase A1)
- PCMT1 (protein-L-isoaspartate (D-aspartate) O-methyltransferase)
- RPA3 (replication protein A3)

Decreased expression (35):
CHMP4B, PCNA, SPAG4, IARS2, DNAJA3, CDKN1B, ZW10, ITFG1, KDM3A, TRIB3, ADI1, CNDP2, ST6GALNAC2, HACD3, CDC20, TARBP1, HSD17B11, GNA11, CCDC86, FBXL12, RNF167, TLCD3A, ARID5B, FGFR4, HYOU1,
MAPK13, DHRS7, TLE1, EGF, NGRN, EFHD1, LOC124907782, RFPL2, PEG10, CCNB2
